Gene set: CPC018 HEPG2 6H-BRD-K41557448-10.0
Species: Homo sapiens
Database: Enrichr library LINCS L1000 Chem Pert
Set type: genes differentially expressed after treatment with a drug or compound
Resource: https://clue.io/

Up-regulated or higher (40):
AAK1, ABCC3, ABHD2, ABHD4, ADGRE5, APOOL, ARHGAP25, ATP2B2, ATP5F1E, AURKA, BAHD1, BBS4, BLOC1S1, BMP2K, BMP7, CASP1, CCDC93, CD8B, CDC45, CRYAB, DOT1L, DSG2, DUSP7, FGFR2, FIRRM,
FPGS, FZD1, G6PC2, GATA3, HAUS7, HCG4B, IGFBP1, IL6ST, KCND3, MAN2B1, MBNL1, OGT, PHKG2, RAB27A, SPR

Down-regulated or lower (41):
EPOR, APBA1, ITGA5, SOX11, TBC1D1, HNRNPH2, DMWD, STX4, SOS2, RREB1, ERG, HTR5A, ALDH7A1, AAGAB, PATJ, POLR2I, NPRL3, NCR1, COCH, RABEPK, DTX2, CUL9, PIN1P1, ARIH1, CYP51A1,
CPOX, CACNA1I, PKLR, REEP4, ARHGAP19, WNT7A, SRCAP, KCNJ3, WSB2, NALF2, RPA1, ARHGAP22, CALCRL, INF2, UBR7, NPEPL1
